Organism: Homo sapiens
Source: Enrichr library RNAseq Automatic GEO Signatures Human
Set type: genes differentially expressed between conditions of a GEO RNA-seq study

Up-regulated or higher (250):
C1RL, ATP6AP2, CCDC80, LMBRD1, CIMAP1B, GGT7, PNRC1, MAP2K5, STAT5A, SPIN3, KLHDC2, ZC3H6, WDR45, DENND6B, BNIP3L, N4BP2L1, MST1, PROS1, REV3L, CBFA2T2, FGF7, ADAMTS13, LCA5, STAT2, KLHL24,
RBM5, LAMB1, CARF, NUPR1, PDCD4, ORAI3, NCOA2, PDGFD, PIM1, ASNS, AVIL, PCDHGA10, DVL3, RHOBTB1, MFAP4, MX2, MARCHF8, TXNIP, ITM2C, FCGRT, PSAP, VSTM4, GAS7, NBR1, PPM1M,
RSPH3, ARHGEF6, ULK2, SLFN5, CTSF, HGSNAT, SESN3, AZI2, MXI1, SOX4, NID1, KDM7A, OS9, NATD1, CTDSP2, CCNG2, KLHDC1, ZNF862, EPSTI1, CALCOCO1, RABL2A, RNF103, ASAP3, FMO2, ARHGEF25,
YPEL3, MTRNR2L11, PIK3IP1, YPEL2, ACSL1, APOL1, RNF146, HIPK3, ZBED3, CREG1, AMZ2P1, PLBD2, GLB1, THNSL2, SMPDL3A, SQSTM1, RBP1, TEAD2, GOLGA8B, TAMALIN, PHF21A, ZNF532, TTBK2, PLPP3, IFT140,
PHGDH, SLC27A3, JMY, PODNL1, OGT, GBP2, IQCN, CCDC180, ATG14, SULF2, PTGFR, NEK9, SYNGR1, FAM110B, ZNF605, CHD2, EIF4EBP3, GPC6, THBS3, ALDH1L2, CLSTN3, ANKRA2, C1QTNF5, MTURN, ZNF740,
PCMTD1, PBXIP1, CEP68, INSRR, NOP53, ZFP90, CALCRL, ZMYM2, APOD, CCDC159, HEXA, SLIT3, ADAMTS10, PLA2G6, APP, IFT27, NCOA1, ZNF181, NINL, TMEM8B, ZHX2, NFIL3, ATXN1, MYO15B, TTC14,
TPT1, ADHFE1, HDAC5, CYP27A1, CTSO, ARHGAP28, DRAM2, AGT, KIZ, YPEL5, COL1A2, CEBPD, CCDC146, MTRNR2L10, FRAT1, TFDP2, RTN2, SMIM14, C1R, ABCC5, GAB1, ABTB1, TCP11L2, GOLGB1, ARNT,
TP53INP1, LYRM9, SERPING1, ALPK1, FIBIN, BCL6, HOXC4, FYN, ZBTB44, FBXO32, STXBP5, COL5A2, SLC46A3, SLC67A1, CPQ, SERPINF1, ZNF436, ZKSCAN8, LRRC37A16P, PKDCC, FAXDC2, RNF44, MAP1LC3A, GABARAP, GNS,
ZMAT3, SLC43A2, MME, ANGPTL2, ARSD, SCPEP1, FOXO4, NPR2, ABHD4, C1S, DENND2B, SRPX, GABARAPL1, TTLL3, ARRDC4, ZFYVE1, SHISA4, SSPOP, CREBRF, TRAPPC6A, UBE2H, CYB5D2, MYO1D, GTF2IRD2B, FTL,
INTS6L, BCAS3, RP11-949J7.8, PRKG1, BAZ2B, CDKN1C, C12orf57, RUNX1T1, CCNL2, CDC14B, CYBRD1, SH3BGRL, GOLGA8N, ECM2, TBC1D3L, ASPN, ARPC4-TTLL3, ULK1, RNF130, CCDC191, HBP1, B2M, YPEL4, SAP30L, WDR19

Down-regulated or lower (250):
ACOT7, ALYREF, ARHGAP22, ASPM, ATAD2, ATAD3A, ATAD3B, ATP5MC1, AUNIP, AURKA, BMAL2, BOP1, BRCA1, C11orf98, C1QBP, CALR, CCDC86, CCNA2, CCND1, CCND3, CCNF, CCT2, CCT5, CCT7, CDC6,
CDCA3, CDCA4, CDCA8, CENPA, CENPM, CENPN, CENPO, CH507-9B2.5, CHAF1A, CHAF1B, CHTF18, CIP2A, CLN6, CLUH, COPS6, COTL1, CRELD2, CSE1L, CSTF2, DBF4B, DCBLD2, DCTPP1, DDIAS, DDX39A, DDX56,
DNAJC9, DNMT1, DOCK10, DRAP1, DTYMK, E2F1, E2F8, EBNA1BP2, ECT2, EFHD2, EFTUD2, EIF5A, ESPL1, ETV4, EXO1, EXOSC2, FAM111B, FANCA, FANCB, FANCD2, FANCG, FANCI, FARSA, FEN1, FGF5,
FIRRM, GALE, GGH, GINS1, GINS2, GINS4, GNPNAT1, GPATCH4, GRWD1, H2AX, H2AZ1, HASPIN, HAUS8, HEATR1, HELLS, HMGA1, HMGA2, HS3ST3A1, ILF3, IMP4, INCENP, IPO4, JPT2, KIF18B, KIF22,
KIF23, KNSTRN, KNTC1, KPNA2, LETM1, LIG1, LMNB2, LPXN, LRP8, LRR1, LRRC59, MANF, MCM10, MCM2, MCM3, MCM4, MCM5, MCM6, MCM7, MCM8, MFSD2A, MRPL12, MRPL15, MRPL20, MRTO4,
MSTO1, MT2A, MTHFD1, MYBBP1A, MYBL1, MYO19, NAA15, NAT10, NCAPD2, NCAPD3, NCAPG2, NCAPH2, NCEH1, NDC1, NEIL3, NHP2, NME1, NOC2L, NOL6, NOP2, NSD2, NSUN2, NUDC, NUP107, NUP188,
NUP205, NUP50, NUP93, ORC1, ORC6, PA2G4, PAQR4, PASK, PCNA, PEG10, PFAS, PGAM5, PHB1, PHF19, PKMYT1, PLK1, POC1A, POLA2, POLD1, POLD2, POLE, POLQ, POP1, PPM1G, PRIM1,
PRPF31, PSMB3, PSMC3, PSMC3IP, PSMC4, PSMD11, PSMD2, PSRC1, PTBP1, RACGAP1, RAN, RANBP1, RANGAP1, RBL1, RBM14, RECQL4, REEP4, RFC2, RFC3, RNASEH2A, RRS1, RUVBL2, SACK1D, SAE1, SDF2L1,
SEMA7A, SF3B4, SKA1, SLC19A1, SLC20A1, SLC25A10, SLC25A20, SLC25A5, SLC2A1, SLC5A6, SMPD4, SNRPA1, SNRPB, SPAG5, SPDL1, SRRT, SSRP1, STIL, STRA13, SUV39H1, TACC3, TCF19, TCOF1, THOP1, TIMELESS,
TMPO, TNFRSF12A, TOE1, TOMM40, TOMM5, TONSL, TPM3, TPX2, TRAIP, TRIP13, TUBA1B, TUBA1C, TUBB, TUBB4B, TYMS, UBASH3B, UBE2S, UBE2T, UHRF1, WDR62, WDR76, WDR77, ZNF724, ZWILCH, ZWINT

Gene set: Sequencing Adipose-Derived Mesechymal Stromal GSE84322 1
Study: GSE84322
